# CPC006 PC3 24H-a112550.cdx-11.1

Organism: Homo sapiens
Source: Enrichr library LINCS L1000 Chem Pert
Set type: genes differentially expressed after treatment with a drug or compound
Resource: https://clue.io/

Up-regulated or higher (101):
APOOL CRYGC ITGA4 HCRTR2 GRIK1 FSCN1 CCL25 CYP2E1 ASRGL1 RPL28 CDH3 PRPH CABP5 YME1L1 ADH5 CRTAC1 ERLIN1 PTBP2 CPD CBLL1 DRD2 DMWD RBM15B SNCA THAP11
ACP1 ATP11B IL22RA1 C5 HDAC1 GDI2 DAB2 BAZ2A EMX1 CLEC7A CPA4 DYNC2LI1 MNAT1 CACNA2D2 CRYGB PDGFRL RPA2 GTSE1 STXBP2 DSE HUNK CNTN1 BBLN POLD4 GINS2
ADCY2 CROCC ESR2 EIF3G CALM1 RRP8 CACNA2D3 CHAC1 DKFZP434A062 SUB1 DIO3 HDAC5 LINC03124 ADD3 MARS1 ENSA DNMT3L C2CD5 JUN GRM4 GRID2 SDHAF3 PRKAG2 EPOR ARID5A
CEP76 HHLA1 ENTREP3 CD40 BTF3P11 CDHR1 CYP2W1 EPN2 COL8A2 FOXE1 UNC93B1 MTCL1 ALPG DCAF10 BRD3OS MAIP1 AKR1C2 COPS7A TJAP1 DNAH9 GCFC2 ADH1B GPD2 HUS1 CHST5
ANP32A

Down-regulated or lower (30):
ACAA2 ADAP2 AHNAK ANKRD36BP2 ATP6V1E1 B4GALT7 BBS4 CDK5RAP3 CERS4 CHRNA3 CLDN7 COMT COPZ1 EIF4A1 FERMT2 GAPDH GFI1B HADHA HNRNPH3 KIFBP LAMP5 LHCGR LYRM1 NTRK2 OPLAH
STAT5B TMEM267 ZNF821 ZNF83 ZNF862
